Organism: Homo sapiens
Source: Harmonizome dataset Carcinogenome Chemical Perturbation Carcinogenicity Signatures
Set type: small molecule perturbation
Association: gene-small molecule perturbation associations by differential expression of gene following small molecule perturbation
Measurement: gene expression by L1000 assay

Increased expression (37):
AMDHD2 CYCS CXCL2 ABCC5 HERC6 SFTPB NUDT9 CARMIL1 MOK PLSCR1 CEP57 ZBTB18 GNAI1 DENND2D VPS28 TIAM1 GPATCH8 TREM1 ABHD6 ZNF589 GDPD5 CCNF PIH1D1 JADE2 CCL2
NPDC1 LBHD1 OPA3 NARS1 CCDC86 ERO1A PPIC MTERF3 RRAGA RPS6KA1 KLK12 PANX1

Decreased expression (21):
- LDHD (lactate dehydrogenase D)
- CD320 (CD320 molecule)
- PRCP (prolylcarboxypeptidase)
- UBE3C (ubiquitin protein ligase E3C)
- GNAS (GNAS complex locus)
- CCNH (cyclin H)
- NVL (nuclear VCP like)
- TCFL5 (transcription factor like 5)
- S100A4 (S100 calcium binding protein A4)
- SPI1 (Spi-1 proto-oncogene)
- BIRC2 (baculoviral IAP repeat containing 2)
- AZGP1 (alpha-2-glycoprotein 1, zinc-binding)
- CPNE3 (copine 3)
- SLC7A5 (solute carrier family 7 member 5)
- MINDY3 (MINDY lysine 48 deubiquitinase 3)
- COL17A1 (collagen type XVII alpha 1 chain)
- PUM3 (pumilio RNA binding family member 3)
- SOX4 (SRY-box transcription factor 4)
- PSIP1 (PC4 and SRSF1 interacting protein 1)
- PHF10 (PHD finger protein 10)
- SUN2 (Sad1 and UNC84 domain containing 2)

Gene set: CRCGN014_HEPG2_3H:O07
BRD-K63993117 40.6 um perturbation at 3 h in HEPG2 (Carcinogenome)
